Organism: Homo sapiens
Source: Enrichr library LINCS L1000 Chem Pert
Set type: genes differentially expressed after treatment with a drug or compound
Resource: https://clue.io/

Up-regulated or higher (45):
YRDC, PARD3, AKR1B1, TM4SF1, ADAMTS8, RASGRP2, GOLGA2, PSORS1C2, HAVCR1, MEIS3P1, JPT2, DYNC1LI2, DLGAP1, MARS1, PDE4DIP, MTMR7, RPA1, MAP2K2, ORC1, LIN7A, SDC1, PRAMEF11, REEP4, ZNF362, PLEKHH3,
CAPG, GPD2, ATP2A2, ECEL1, ATP2B1, NPEPL1, PPP1R14B, WWC2, ENDOU, BRD3OS, ADAMTS7, CDK10, B4GALT1, NCR3, IQSEC3, DNAJB4, ITIH3, CEBPZ, MT1G, NBR1

Down-regulated or lower (42):
- CAMKK2 (calcium/calmodulin dependent protein kinase kinase 2)
- CASKIN2 (CASK interacting protein 2)
- ITGAE (integrin subunit alpha E)
- RRP8 (ribosomal RNA processing 8)
- HHLA1 (HHLA1 neighbor of OC90)
- ARHGEF17 (Rho guanine nucleotide exchange factor 17)
- NUP133 (nucleoporin 133)
- CETN3 (centrin 3)
- ASAP3 (ArfGAP with SH3 domain, ankyrin repeat and PH domain 3)
- LOXL1 (lysyl oxidase like 1)
- GIT2 (GIT ArfGAP 2)
- TJP1 (tight junction protein 1)
- ANK1 (ankyrin 1)
- STK10 (serine/threonine kinase 10)
- BMP1 (bone morphogenetic protein 1)
- ADAMTS6 (ADAM metallopeptidase with thrombospondin type 1 motif 6)
- FIS1 (fission, mitochondrial 1)
- HLA-DMA (major histocompatibility complex, class II, DM alpha)
- CEBPE (CCAAT enhancer binding protein epsilon)
- ATG4A (autophagy related 4A cysteine peptidase)
- ZMYM2 (zinc finger MYM-type containing 2)
- ASMT (acetylserotonin O-methyltransferase)
- AP3S2 (adaptor related protein complex 3 subunit sigma 2)
- ALDH1L1 (aldehyde dehydrogenase 1 family member L1)
- COPZ2 (coat protein complex I subunit zeta 2)
- CEP85 (centrosomal protein 85)
- BIRC3 (baculoviral IAP repeat containing 3)
- ANGEL2 (angel homolog 2)
- CNTNAP1 (contactin associated protein 1)
- IFT122 (intraflagellar transport 122)
- NFIB (nuclear factor I B)
- LINC01565 (long independently transcribed non-coding RNA 1565)
- ATF5 (activating transcription factor 5)
- ARID5B (AT-rich interaction domain 5B)
- CCNH (cyclin H)
- NFATC4 (nuclear factor of activated T cells 4)
- H3C11 (H3 clustered histone 11)
- COG2 (component of oligomeric golgi complex 2)
- GPC1 (glypican 1)
- HEMK1 (HemK methyltransferase 1, mitochondrial release factors N(5)-glutamine)
- SEC22B (SEC22 homolog B, vesicle trafficking protein)
- SHB (SH2 domain containing adaptor protein B)

Gene list: CPC018 SKB 24H-diazoxide-10.0
